Gene set: Prkcz KO mouse GSE29145 sample 1241
Species: Mus musculus
Database: Enrichr library Gene Perturbations from GEO
Study: GSE29145
Set type: genes differentially expressed after knockdown, knockout, mutation or overexpression of the named gene
Resource: http://www.ncbi.nlm.nih.gov/geo/

Up-regulated or higher (377):
1110018F16Rik, 1110038B12Rik, 1500002F19Rik, 1700012D01Rik, 1700023H06Rik, 2210418O10Rik, 2310040G07Rik, 2500002B13Rik, 2610319H10Rik, 2810021J22Rik, 2900009J20Rik, 3110040M04Rik, 3300002P09Rik, 5330406M23Rik, 5830408B19Rik, 6030451C04Rik, 9130004J05Rik, 9230108I15Rik, A130040M12Rik, A430102J17Rik, A730054J21Rik, A930035D04Rik, Abhd17c, Abhd3, Ablim3,
Abra, Adcy7, Aff2, Ahnak, AI256396, AI413582, AI426330, Akap12, Alad, Aldh18a1, Aldh1b1, Alpk3, Alyref2, Amacr, Ampd2, Ankrd16, Antxr1, Anxa11, Anxa4, Aplnr, Aqp1, Arap1, Arrb1, Arrb2, Arrdc3,
Atf3, Atf5, Atg10, Atosa, B3galt2, Bambi, BB166591, Bcl6, Bex1, Bhlhb9, Borcs6, C1qtnf3, Canx, Card6, Casp8ap2, Casq1, Ccdc122, Ccdc85b, Ccn1, Ccn2, Ccnd1, Cd163, Cdh5, Cep170b, Chac1,
Chaserr, Chtf8, Ciart, Cited2, Ckap4, Ckb, Clec2d, Cln6, Col11a1, Col4a4, Comtd1, Crebbp, Csgalnact2, Ctla2b, Ctnnbip1, Cul5, Cyb5r1, Ahrr, D530037H12Rik, D830026I12Rik, D9Ertd256e, Dcaf13, Ddah1, Ddit4, Dhrs3,
Dis3, Dmpk, Dmxl1, Dmxl2, Dnajb14, Dnajc25, Dnase2a, Dnm3os, Dtx3l, Dusp3, Dusp6, Ecscr, Eef1akmt2, Efemp1, Egln3, Egr1, Ehbp1, Eml2, Endod1, Enpep, Eprn, Erap1, Evi5, Fam107a, Fbxo32,
Fcna, Fnip2, Fubp3, Fyn, G3bp1, Gars1, Gas2l3, Gbp3, Gde1, Gdpd3, Gga2, Glrx2, Gm14288, Gm14325, Gm14326, Gm14419, Gm14434, Gm2897, Gm3373, Gpr153, Gpsm3, Gramd4, Gsg1l, Hacd4, Hectd1,
Hecw2, Heg1, Hexb, Hint2, Hmcn1, Hnrnpl, Hpgd, Hsd17b12, Hsd17b8, Hspa12b, Hspa2, Ift122, Igfbp3, Ilrun, Insig1, Irf2, Itpripl2, Junb, Kcnj14, Kcnk2, Kcnt2, Kdelr1, Kif13a, Kif1c, Kif26b,
Klf15, Klf6, Klhl2, Klhl41, Klk8, L2hgdh, Lacc1, Ldb2, Ldlrad3, Leng8, Leo1, Lilrb4a, Lipo1, LOC106740, Loxl3, Lrp11, Lrp5, Lrrc8a, Lyrm4, Lyve1, Man1b1, Manba, Map2k6, Map4k4, Mapre3,
Marf1, Max, Mbip, Mcf2l, Mcm3ap, Me3, Mettl14, Midn, Mir100hg, Mlh3, Mndal, Morc2a, Ms4a6b, Msantd2, Msh6, Muc15, Mul1, Myh7b, Myh9, Myl1, Mylk4, Myrip, Nab2, Naglu, Napepld,
Nbea, Ndrg4, Neat1, Nfil3, Nhlrc3, Nipsnap3b, Myc, Npm3-ps1, Npr3, Nr1d1, Ntn4, Nudt12, Ofd1, Optn, P4ha2, Pabpn1, Pacrgl, Pacs2, Paip1, Pald1, Pam, Parp3, Parp4, Pcdh1, Pdcd4,
Pdcd7, Pde5a, Pdgfc, Pdp1, Per1, Pfn1, Pgrmc1, Pik3ca, Pisd-ps1, Pitpnc1, Pkn1, Pla2g5, Plekhj1, Pltp, Podxl2, Pou3f1, Ppm1h, Ppwd1, Prelid3b, Prkd1, Pkd1, Prnd, Psmb2, Ptpn21, Pwwp3b, Pxdn,
Pygl, Qser1, Rab5c, Rasgef1b, Rbms2, Rbmxl2, Rdh13, Relb, Rgp1, Rhox5, Rida, Zfp36, Rnu7, Rps6ka1, Rrn3, S100a8, S100a9, Sap30, Scara3, Selenow, Sfrp2, Shroom4, Sirt1, Slc16a2, Slc17a7,
Slc35c1, Slc39a1, Slc39a7, Slc4a2, Slf2, Slitrk4, Smad1, Smarca1, Smarcc2, Smco4, Smg1, Sncg, Snord104, Sod1, Sox13, Sp3, Spr, Sprr1a, Spry1, Srpx2, Srrm2, Srrt, Stard10, Sumf1, Tamm41,
Tanc2, Tdp2, Tgfbi, Thrap3, Timp4, Tmbim1, Tmcc2, Tmem14a, Tmem160, Tmem250, Tnxb, Trim3, Trim32, Tspan12, Tstd2, Ttll7, Ttn, Tubb2b, Tubgcp3, Ube2q2, Ubtd2, Ubxn2a, Uchl1, Upf3b, Uprt,
Vapb, Vat1, Vps33b, Vsig4, Wif1, Wnk1, Wtap, Yars2, Zbtb18, Zfp110, Zfp119a, Zfp119b, Zfp217, Zfp326, Zfp423, Zfp458, Zfp58, Zfp626, Zfp652, Zfp704, Zfp810, Zfp9, Zfp931, Zfp946, Zfp979,
Znhit6

Down-regulated or lower (223):
1110004F10Rik, 1200015M12Rik, 1200016E24RIK, 2310002L09Rik, 2310030G06Rik, 2610005L07Rik, 2700079J08Rik, 2900052N01Rik, 3110021A11Rik, 3930401B19Rik, 6720475J19Rik, 6820431F20Rik, A930018M24Rik, Adam8, Adamts1, Adgrl4, Ahcyl1, AI314180, Amd1, Angpt1, Ank, Ap3m1, Arcn1, Asb11, Asb14,
Asb15, Atl2, Azin1, Batf3, BC048679, Ca4, Cacnb2, Calhm4, Camp, Ccl8, Ccl9, Ccnb1ip1, Ccng1, Ccrl2, Cd209g, Cd74, Cenpf, Cish, Cldn5, Clic5, Coq7, Ctnnal1, D7Wsu130e, Dapk2, Dbt,
Dctn5, Dgat2, Dhrs4, Dnajb1, Dnajc7, Dnm1l, Drc8, Dsg2, Dsp, Dusp18, E430024C06RIK, Ear12, Edn3, Ednra, Eif4g1, Emcn, Enpp5, Fbp2, Fbxw8, Fetub, Fgf13, Fv1, G0s2, Gata4, Gbp6,
Glo1, Gm2223, Gorasp2, Gpam, Gpbp1, Gpcpd1, Gpr22, Gsdme, H2-Aa, H2-Ab1, H2-Eb1, H2-Q7, H2ac18, H2bc13, H3c15, H3c2, H4c8, Hadh, Hccs, Hcn1, Herpud1, Hipk3, Hmox1, Homer1, Hoxc9,
Hsd11b1, Hsp90b1, Hspa1b, Hspb7, Hspe1, Ier3, Igsf23, Inka2, Isca1, Jak1, Kitl, Klk1b26, Kpna1, Kpna3, Krt33b, Lin7c, Lman1, LOC100045796, LOC100504837, LOC100505088, Lpcat3, Lrtm1, Lypla1, Mfap5, Mgl2,
Mir142, Mmp3, Mpi, Mr1, Msrb3, Mt2, Psap, Mtmr1, Myh6, Myot, Naaladl1, Nampt, Ncoa4-ps, Nebl, Nedd1, Nedd4, Noct, Npc1, Ear2, Nr3c1, Obscn, Ogfr, P2ry1, P4ha1, Pdha1,
Pdk4, Pex10, Pirt, Pkn2, Pnp2, Ppp1r3b, Ppp1r3c, Ppp2r3a, Pramel12, Prepl, Prg4, Prmt1, Psma7, Ptprg, Pygo1, Qpct, Rab18, Rab7, Retnla, Rmnd5a, Rnase2a, Rnf14, Rpl14-ps1, Rsrp1, Sap18b,
Scand1, Scn5a, Sel1l, Sema4c, Serinc1, Serpina3g, Serpina3n, Sgcg, Spp1, Slc12a7, Slc22a5, Slc25a18, Slc25a34, Slc39a14, Slmap, Sorbs1, Sqstm1, Sra1, Srsf2, Stat5a, Stom, Tacc2, Tbx20, Tcea1, Tcl1b3,
Tfrc, Tgoln1, Tgoln2, Timp1, Timp3, Tmem144, Tmem47, Tnfrsf23, Top2b, Trak2, Trappc3, Tug1, Twsg1, Txlnb, Ube2g2, Upk3a, Usb1, Vcl, Vegfa, Vps35, Yipf7, Zcchc3, Zfp106
